# CPC009 VCAP 6H-compound 58-10.0

Organism: Homo sapiens
Source: Enrichr library LINCS L1000 Chem Pert
Set type: genes differentially expressed after treatment with a drug or compound
Resource: https://clue.io/

Up-regulated or higher (31):
CMPK1 PLXND1 APLNR COPS7B NIPSNAP1 NOTCH1 CASP1 IGFBP1 C6orf62 TPI1 ZSCAN16 ATXN1 CYP2R1 MRPL19 IGFBP2 ZSCAN12 CPNE3 NPY4R ATG13 IFT122 ATP5MJ ABCE1 ACTL7A PDIA6 LDAH
PNLIPRP2 DSG2 BZW1 H4C4 ZZEF1 ABHD2

Down-regulated or lower (11):
- ADD3 (adducin 3)
- BET1 (Bet1 golgi vesicular membrane trafficking protein)
- BTBD1 (BTB domain containing 1)
- CASKIN2 (CASK interacting protein 2)
- CNPPD1 (cyclin Pas1/PHO80 domain containing 1)
- CYP3A43 (cytochrome P450 family 3 subfamily A member 43)
- FAM163A (family with sequence similarity 163 member A)
- KRT4 (keratin 4)
- TBC1D1 (TBC1 domain family member 1)
- TCP11L1 (t-complex 11 like 1)
- TSKU (tsukushi, small leucine rich proteoglycan)
